# Etoposide-188 mg/kg in Corn Oil-Rat-Liver-3d

Organism: Rattus norvegicus
Source: Enrichr library DrugMatrix
Set type: genes differentially expressed in rat or human cells and tissues after a compound
Resource: https://ntp.niehs.nih.gov/drugmatrix/

Up-regulated or higher (363):
Bcap31, Snrpel1, Acox1, Ywhag, Ndufs6, Cib1, St3gal6, Rps20, Hikeshi, Cmbl, Itih3, Rps19, Rab11a, Fam162a, Akr1a1, Cxcl9, Washc3, Mrps16, Psmb7, Ndufa5, Apoe, Mpc1, Adhfe1, Orm1, Rps8,
Cyp2c11, Lamtor1, Vdac2, Acadvl, Rpl23, Upb1, Nr1h3, Rnf7, Dgat2, Gnmt, Psma6, Pmvk, Psmc1, Ran, Sult2a1, Tmem205, Cyb5a, Fads2, Cbs, Spp2, Lrpprc, Slc22a7, Icam1, Atp5mf, Mrps11,
Rpl39, Txnip, Glyatl2, Tmem183a, Nrep, Mdh2, Azgp1, Psme2, Amacr, C3, Rbis, Akr1d1, Ndfip1, Pfdn1, Timm23, Trir, Psma2, Cycs, Psmb3, Cavin3, Mrpl27, Map2k5, Mrps25, Hadh, Rps5,
Ndufa3, Rpl6, Arf5, Cpt1a, RGD1565157, Pmpca, Rps11, Uqcc2, Serpina10, Prph, Pemt, Tst, Hsd3b7, Lamtor2, Ldha, Ugp2, Mgmt, C17h6orf62-ps1, Mrps33, Sdc2, Isca2, Atp5f1c, Acads, Mbl1, Snrnp25,
Btf3, Timm10, Mrpl16, Bsg, Pfdn5, Gchfr, Ebpl, Ugt2b15, Sap18, Timm8a1, Emc3, Cox7b, Pgrmc1, Apoa1, Rnaset2, Rida, Htra1, Uqcrh, Tram1, Timm13, Fasn, Rbp1, Tmub1, Dnpep, Pold4,
Rpl10, Mrps35, Sub1, Chordc1, Vps29, Sqor, Tmem97, Gars1, C4bpb, Selenow, Pbld1, Pxmp2, Eif3h, Cyp4f6, Cr1l, Atp5po, Txn1, Khk, Cela1, Psmc4, Stard10, Hmgb1, Nedd8, Tmem150a, LOC120101643,
Slc25a33, Tsku, Asgr2, Xpo1, Rps7-ps20, Urod, Babam2, Ninj1, Ndufv2, Rps15, RT1-Da, Acta2, Ldhal1, Nqo1, Cyp2c22, Tuba1b, Ftcd, Hmgn1, Sparc, Hp, Atp5mc1, Dcxr, Ndufaf8, Clta, Slc10a1,
Gadd45gip1, Ccdc126, Pccb, Psme1, Cyp3a23-3a1, Hspe1, Atp5f1a, Ephx1, Rpl35a, Vrk3, Anapc11, Tpt1, Cyp2c6, Cfi, Pdia3, Fcna, Gckr, Sdhb, Txndc15, Carhsp1, Mrpl17, Ttn, Adora1, Lipc, Rdh16,
Sod2, Ces1e, Tspan31, Tacr1, Naxe, Rpl32, Trappc6a, Itpa, Zfand6, Psmc2, Lrp11, Adtrp, Ugdh, Creld2, Mogs, Adra2b, Serp1, Rps10, Psmb2, Tfam, Grpel1, Wfdc2, Bola1, Mif, C1qa,
Hspa8, Gclm, Mgst1, Mrpl41, Aadac, Chmp5, Dctpp1, Ehhadh, Mrpl15, Gcgr, Park7, Ndufb7, Atp6v0b, Eef1b2, Timm21, Fcgrt, Lypla1, Srsf5, Slc22a1, Tmem14c, Sdf4, Gstt3, Psma5, Rdh10, Fabp1,
Hexa, Tyrobp, Itih4, Psmb10, Stmn1, Cth, Alad, Cope, Plpp2, Nipsnap1, Smpdl3a, Lcat, Amfr, Samm50, Fbxw5, Ccs, Acadm, Tmem256, Acaa2, Pebp1, Pop5, Etfb, Asgr1, Naxd, Rab17,
RGD1564906, Fgb, Micos10, Fabp7, Rps6, Sod1, Hspb8, Sult1e1, Abcb11, Acat1, Cox18, Fkbp11, Ubl4a, Hprt1, Suclg1, Hypk, Ndufb8, Cpn1, Nsun2, Gamt, Gsta2, Serpina3n, Fahd2a, Nupr1, Tpsb2,
Nme2, Scarb1, Acaa1b, Cd74, Shmt2, Cstb, Vtn, Tbca, Decr1, Prdx1, Acadl, HSD3B, Grhpr, Gch1, Cpq, Gjb1, Gc, Msrb1, Ndufs2, Usf2, Hsd17b10, Crym, Cyp3a18, Depp1, Swi5,
Hoga1, Mtx2, F10, Rbm8a, Glrx3, Cox7a2l, Fetub, Lamtor4, Osgin1, Rpl10a, Akr7a3, Rbbp7, Rdh11, Hsd17b2, Fh, Urah, Ywhah, Gstm1, Gsta3, Echdc2, Erp29, Proc, Mvd, Yipf1, Psmb4, Mat1a,
Auh, Haao, Trap1, Abat, Sult1a1, Sec11a, Apoa2, Guk1, Ces1c, Rpsa, Rack1, Ndufb5

Down-regulated or lower (237):
Abi1, Acly, Acox2, Acsl1, Acsl4, Adh1c, Adipor2, Adora3, Ahcy, Ahdc1, Akr1c14, Alb, Alcam, Aldh3a2, Ammecr1l, Anp32a, Apoa5, Apoc1, Arg1, Arhgef7, Tat, Atg101, Atp2b1, Atp5mc2, Atp5mc3,
Atp6ap2, Avpr1a, Baat, Banf1, Btg2, C4bpa, C9, Ca3, Canx, Ccdc80, Ccl6, Cd63, Cdc42, Cdc50a, Cdip1, Chst10, Cideb, Cisd1, Clp1, Clu, Cnot8, Comt, Copz1, Cp, Cpb2,
Cpd, Cpne3, Crat, Crb3, Creg1, Csde1, Cul3, Cxcl12, Cxxc5, Cyp2a2, Cyp2e1, Cyp51, Dapk1, Ddx24, Ddx6, Dlc1, Dmgdh, Dnajc3, Dpyd, Dpys, Eef2, Egfr, Ei24, Eif3a, Eif5,
Ergic1, F5, Faap24, Fmo5, Fndc3b, Fos, Fth1, G0s2, G6pc1, Galnt2, Gbe1, Gda, Ghdc, Gldc, Glod5, Gnpnat1, Hacl1, Hal, Hao2, Helz2, Hmga2, Hmgcs1, Hrg, Hsd17b6, Hspa5,
Ibsp, Icam2, Ier2, Inhbe, Inpp5b, Insig2, Irf2bpl, Jpt2, Jun, Klf6, Klf9, Pnp, Kmo, Lamp2, Lman1, Lrp1, Lrp6, Mag, Magt1, Med1, Mgat3, Mmp2, Mrps5, Msl2, Mst1,
Mtarc2, Mtdh, Ndufb10, Nedd4, Nf1, Nfe2l2, Nfib, Nlgn2, Nme1, Nptxr, Nr1h4, Nsdhl, Nsmaf, Nt5e, Ntmt1, Nudt21, Nudt4, Osbpl9, Otc, Oxr1, P4hb, Pabir1, Pah, Palm2akap2, Papss2,
Pck1, Pcsk7, Pdcd6ip, Pdk4, Pdlim5, Pecr, Pgam1, Pgap2, Pgap6, Pgk1, Phb2, Pigr, Plpp3, Pon1, Popdc2, Ppa1, Ppp1ca, Ppp1r3c, Ppp2r1b, Ppp3ca, Prodh2, Psma4, Pxmp4, Qki, Rarres2,
Rcl1, RGD1561181, RGD1565889, Rhoa, Rnase4, Rnf19a, Rps17, Rps3a, Rras2, Sat2, Sc5d, Secisbp2l, Selenoi, Selenop, Serpina3c, Serpind1, Serping1, Sert1, Sgta, Slc22a18, Slc25a25, Slc25a30, Slc38a4, Smad5, Smim14,
Smpd1, Spcs3, Sptbn1, Srd5a1, Srsf11, Stac3, Stat3, Stt3b, SULT1C1, Dst, Sumo3, Sypl1, Tcp1, Tfrc, Thnsl2, Tln2, Tmed7, Tmed9, Tmem176a, Tob2, Tpcn1, Trib1, Ube2b, Ubl3, Unc5a,
Unc93b1, Uso1, Vegfa, Vkorc1, Vps51, Wbp1l, Zbtb7a, Zfhx4, Zfp36, Zfp36l1, Zfp513, Znrf1
